# GSE82104,GSE82299 1 V 0 ACRIFLAVINE HUMAN

Organism: Homo sapiens
Source: Enrichr library RummaGEO DrugPerturbations 2025
Set type: genes differentially expressed after treatment with a drug or compound
Resource: https://rummageo.com/

Up-regulated or higher (391):
ABCB6, ABCC1, ABHD4, ABLIM3, ACSS2, ACTL10, ADCY9, ADM2, AGFG2, AIFM2, AK4, AKAP12, ALDH2, ALDH3A2, ALDOC, ALKBH5, ANGPTL4, ANKRD30BL, ANKRD37, ANPEP, AOPEP, AP1M2, APLN, APOC2, APOL2,
ARFGEF3, ARIH1, ARLN, ASNS, ATF4, B4GALNT1, BBC3, BCAT1, BIN1, BIRC7, BLVRB, BMERB1, BNIP3, BNIP3L, BOD1, BRIP1, BTG1, C7orf57, CA12, CA9, CACNA1G, CAMTA2, CARS1, CBR1, CBR3,
CBX4, CCDC163, CCL28, CCNB1IP1, CCNYL1, CD1D, CD68, CDH23, CEBPB, CEBPG, CFH, CHAC1, CLIP2, CLK3, CLSTN1, CMBL, CNBP, CNNM1, CRISPLD2, CT47A12, CTSL, CXXC1, CYP4F11, CYP51A1, CYRIA,
DAPK2, DDIT4, DDX41, DEPP1, DEPTOR, DERL3, DGKD, DGKG, DNAH11, DNAJB9, DOK7, DPCD, DPYSL4, DSTN, E2F6, EDEM1, EEIG1, EFNA3, EGLN1, EGLN3, EIF4B, ENO2, EPAS1, EPHB3, EPHX1,
EPRS1, ERO1A, F2RL2, FAM117A, FAM13A, FAM162A, FAM180B, FAM219A, FBXO42, FECH, FGF11, FGG, FLVCR2, FLYWCH1, FMNL3, FOSL2, FOXD1, FTH1, FTL, GAPDH, GARS1, GBE1, GCAT, GCC1, GCLC,
GCLM, GCNT2, GDF15, GHITM, GNPDA1, GPAT3, GPT2, GPX3, GRK5, GSR, GYS1, H2BC15, HAP1, HELT, HEPACAM, HERPUD1, HIF1AN, HKDC1, HMGCR, HMGCS1, HMOX1, HNF1B, HOOK2, HPCAL1, HSD17B12,
HSD17B7, HSPA5, HSPA6, HSPA9, HSPB8, HTRA3, ILDR2, INSIG1, INSIG2, INSR, IRS2, ISG20, ITPR1, JDP2, KCNAB2, KDM2A, KDM2B, KDM3A, KDM4B, KDM4C, KDM5C, LDHA, LIMD1, LIPH, LMBR1,
LOC102724560, LONP1, LOX, LPIN1, LYN, LZTFL1, MAFF, MAFG, MAMLD1, MAP1LC3B, MAP2K1, MAPRE2, MAPRE3, MED10, MED31, MFSD11, MGST1, MIMS1, MKNK2, MKRN1, MLXIP, MMP1, MOCOS, MORF4L2, MPZ,
MRPL45, MSMO1, MTHFD2, MTO1, MUSK, MVD, MYOM2, NAP1L2, NAT8, NATD1, NDRG1, NEFH, NFIL3, NFX1, NIBAN1, NLN, NOL3, NPC1, NPPC, NQO1, NQO2, NRG4, NSUN4, OR2A1, OSBP,
OSBPL6, OSER1, OSGIN1, OSMR, OTOGL, OXSR1, P4HA1, P4HA2, PANX2, PAPSS2, PATL1, PCDHB16, PDK3, PDP2, PDPK1, PELI3, PER1, PFKFB3, PFKFB4, PGK1, PHF1, PHGDH, PIGH, PIH1D1, PIM3,
PIR, PITPNM2, PLEKHM1, PLOD2, PMS2, PNMA2, POPDC2, PPP1R3C, PPP1R3G, PPP2R2C, PPP2R5B, PRDX1, PRELID2, PRKCA, PRNP, PROC, PRR5, PSAT1, PSMB1, PTGR1, PTPRH, RAB39B, RAP1GAP, RDH11, REXO2,
RFFL, RGS20, RHEBL1, RIMKLA, RIOK3, RLF, RNASE4, RNASET2, RNF111, RNF138, RNF157, RNF216, RNF24, RPL11, RPL36A, RRAGD, RSL24D1, SAP30, SCD, SCN3B, SCPEP1, SEC24D, SEL1L3, SELENOK, SEPHS2,
SERP1, SESN2, SFTPA2, SFXN3, SFXN5, SGTB, SIAH2, SIK3, SIRT7, SLC20A1, SLC2A1, SLC31A1, SLC35E1, SLC35E4, SLC41A1, SLC47A1, SLC6A9, SLC7A11, SLC9A1, SLCO4A1, SLCO4C1, SLFN5, SNX21, SNX9, SOD1,
SPAG4, SQLE, SQSTM1, SRGN, SRPX2, SRXN1, SSH1, SSR3, ST6GALNAC4, STARD7, STC2, SYNJ2, TAC4, TCEA1, TESK2, TF, TFG, TFRC, TICRR, TKT, TMEM161A, TMEM39A, TMEM45A, TMIE, TMOD1,
TNFRSF10A, TNFRSF10B, TNFRSF10D, TNFRSF1A, TNFSF9, TPT1, TRIB3, TRIM16, TRIM5, TSC22D3, TSR1, TXN2, TXNL1, TXNRD1, U2AF1L4, UBASH3B, UBC, UBE2O, UNC119, UNKL, UPK1A, UTP25, VEGFA, VLDLR, VSIG2,
WDR45, WDR54, XIRP1, XPNPEP1, YEATS2, ZBTB21, ZFAND2A, ZNF274, ZNF275, ZNF385B, ZNF395, ZNF425, ZNF469, ZNF654, ZNF70, ZNF740

Down-regulated or lower (315):
ANKRD52, TGFB2, SEC16B, FKBP10, SERPINA6, SKIL, PCCA, LPCAT1, ZFHX2, EXOC6, POGLUT3, CNN1, SAMD11, DAND5, SORBS1, IRS1, UNC5C, TRPM8, COL5A2, EMB, EPCAM, MTMR10, SESTD1, EPHA5, NTF4,
IVNS1ABP, PPIC, RARRES1, ZBTB47, TAGLN, PCNX1, STAT6, PLCB3, THSD7A, FOXJ1, ATP9A, CAPN11, CRACD, FAXC, TMEM94, UBTD2, SPNS1, CNKSR1, PPP2R1B, SORT1, FA2H, PTGR2, CDH18, ADGRL3, TXNIP,
METTL5, COL12A1, TEAD1, IGDCC4, MRPL19, PHACTR2, H1-0, NUDT3, ADAMTSL4, RCAN2, GLIPR1, CGNL1, AMN, CDCA7, S100A1, PSD4, PTCHD3, ROBO2, NUDT17, ADCY7, TRIM6-TRIM34, MSRB3, PEMT, FZD4, DNAJA4,
C12orf56, SEMA3C, NIPSNAP2, GFRA3, WWC3, B3GALNT1, PIK3CB, ENPP1, ARC, TDG, OXTR, BTBD9, NUP133, TOR1AIP1, MPP3, ALCAM, PLEKHG2, LDAH, SLC66A3, TMEM92, UTP20, COL1A1, CRYZ, BEX3, ABLIM1,
ULK2, ZNF630, MROH6, BCORL1, SOX4, MRPL1, HACD2, GJC3, F2RL1, RERG, COL3A1, TGFBR2, FLG, PTGS1, MYL10, RCAN3, ETS2, TMX4, HMGB1, STAU2, F2R, GNAQ, ZC3HAV1, TSPAN13, SNN,
B3GNT9, MTMR11, PTPN21, AS3MT, PCDHA4, GOLGA7B, STX2, MYL12B, DMPK, GSDMD, INPPL1, HENMT1, COL5A1, SLIT3, MSI2, OGFRL1, E2F5, HHIPL1, MXRA5, WDR7, RTKN2, SUSD2, CDC42BPG, CDC42EP3, PBX2,
ARID1B, GTF3C6, ARL4C, BMPR2, HES2, FNBP1L, RHBDL1, MYLK, DNMT3A, ADGRG6, ARHGAP4, SCN1B, NFS1, IL33, ADGRG3, SLC12A9, NEK9, CLDN10, PLCE1, DECR1, PLXNB1, TSHZ3, PRDM1, BTN2A2, ENDOD1,
EHHADH, KIFAP3, EPHA7, POGK, CTSZ, TMEM117, SSC5D, LGR6, ST14, ANKRD18B, CCNDBP1, SAMD4A, MAP3K6, CFAP184, EDN1, MAN1C1, CASP6, LRRC8B, TIMCC, IAH1, TMEM44, EXOC6B, GSTM2, DMTN, IL17RD,
KRT5, SLC36A3, TCIRG1, BMP3, NUCKS1, GPRASP1, PCDH20, ACE, PICK1, TET1, NEURL3, WWC2, TMEM63B, PPP1R9A, IRAK3, PADI1, CEP128, PLTP, GPD1L, GRAMD4, MICAL1, TFF3, ACTG2, CTSV, CGN,
GALNT11, ARHGEF3, LMO7, MEOX1, RAB3D, TMEM237, SBSPON, MN1, CPNE3, TM7SF3, SFPQ, SLC7A7, SATB2, GRIK5, CC2D2A, ART5, EFNB2, SFT2D2, SEMA3G, TTC39A, DOP1B, TMPRSS4, SPTLC2, PERP, NR5A2,
CSPG4, SPINT1, DSEL, CDH2, LNX1, MEX3A, CCNJ, CXCL6, DTX3, COL9A3, PURG, TRPM4, FSTL5, CCDC112, MRTFB, RAB3IP, ERC1, GKN1, RBM24, TINCR, TMCC1, LIPK, LTBP1, RASL11A, APH1B,
FGF13, KIAA1755, RNF145, MYO5C, TSPAN31, CCDC69, COL4A5, DSPP, ANKRD6, ZNF792, CELSR2, SUSD1, QNG1, TDRD5, MCM9, PPOX, CHGB, NR2F2, BGN, TCAF1, EIF2AK4, HTR1B, GALNT15, CTPS2, HOXB2,
MAGI2, DHTKD1, ZNF512, PCSK7, SEMA4G, ARAP3, SKAP1, ANKRD53, COL8A2, TAF9B, ZIC5, GULP1, FZR1, CD24, PRMT3

Study: GSE82104, GSE82299
